Organism: Homo sapiens
Source: Enrichr library HDSigDB Human 2021
Set type: gene signatures collected for Huntington's disease research
Resource: https://www.hdinhd.org/

Genes (19):
ECM1, CREBBP, FOXP1, GPR137B, PF4V1, TSBP1, TMEM254, ANGPTL4, PF4, ARHGAP17, TP63, F13A1, KIAA0319, TOB1, TGM2, SUPT20H, MDH2, GIT2, PIF1

Gene set: Down-regulated Genes In R6/2 LNA-CTG Vs R6/2 LNA-SCB Mice GSE85126
Study: GSE85126
